Organism: Homo sapiens
Source: Harmonizome dataset CM4AI KOLF21J CRISPRi Gene Perturbation Atlas
Set type: gene perturbation
Association: gene-gene perturbation associations by differential expression of gene A following perturbation of gene B
Measurement: gene expression by RNA-seq

Increased expression (219):
COL19A1, PNOC, KCNJ10, ZFP92, APOBEC3A, TBX15, CNTN6, CYP4F12, NXPH3, CLEC19A, GPR12, RAD51AP2, PPBP, CYP2C19, CCN5, NLRP3, PEAK3, ESPNL, ACADL, NPM2, OVCH1, ARHGEF25, PRCP, NUDT11, CRELD2,
RNF168, LMO2, PEAR1, MYBPC3, CYP4A22, SSX3, PGLYRP2, IRX4, IL22RA1, SCG2, OLIG3, ASB10, LOC107986837, HIC1, SPACA7, ERAP2, MYO16, AMELX, DSPP, KRTAP13-4, LONRF3, ZNF556, STRA8, GFI1, PBOV1,
SLC6A18, HLX, TARP, SLC2A2, LOC124901872, FIMP1, ELOVL3, RHCG, SCEL, LTB4R2, ELFN2, G6PC1, CBY2, MINDY4B, SRARP, ZNF593OS, C1orf232, REELD1, ADAMTSL4-AS2, PNMA6F, MYEOV, SPATA22, OSTN, TBX21, OR2A5,
FAM168A, C1orf87, CYP2F1, CCR6, AKR1D1, C10orf67, NPIPB9, GOLGA7B, TBX5, GJD2, PGA3, FRK, LRRC71, FOXD4L6, NDP, SPMIP1, GPD1, CIDEC, RSPH10B, HMGCS2, SLC32A1, CAMK2B, CYSLTR1, UBQLNL, TCEA3,
KCNK9, KCNK3, LRCOL1, VHLL, MORC1, PYHIN1, MAMLD1, FCN3, ACKR1, ACKR2, LMOD2, P2RY13, GJC2, LMX1A, NKX6-1, RBBP8NL, MYLK2, PRTN3, PNO1, PDCD1LG2, NT5DC4, AMN, CHRNA1, DLX3, COL6A5,
SLC22A24, ISL2, SERPINA5, MUC15, PRRX1, MAGEC3, ZNF648, ANXA1, AQP1, LST1, AOC1, IL32, CHRM1, AP4E1, TMPRSS12, SP100, GCM2, MAEL, POU3F3, FLNB, MT1A, MARCHF1, CCDC169, NR4A1, MBD6,
MED9, FZD8, CCNT1, CTR9, TOMM40, ZNF444, ETV3L, ASB12, SRSF12, ADAMTS19, ADAMTS2, APELA, C5, NEDD4, MARK1, MIF, VEGFB, PKN1, TSHR, KTN1, NOMO1, RMND5B, RTN4R, GAP43, TMUB1,
MCHR1, TSPYL4, APOL6, TBC1D21, ABHD16A, EPCAM, RGS17, CDHR3, DNAJB2, ADCK5, MTMR12, IL4I1, FMO3, PARL, CCPG1, PURG, UBE2M, LCT, BCCIP, ITGA11, C20orf203, RFXAP, TSEN34, FGF22, ELAPOR1,
ARMH4, SPPL3, VDR, UBR4, TEFM, VWA5B1, ACAT2, PALS1, DSCC1, RAPGEF1, OXR1, CLNS1A, OXLD1, ATP1A1, ZNF671, ZNF486, SNTG1, LINS1, SLC25A6

Decreased expression (129):
RHCE, HSD17B3, MXRA5, GUCY2D, C1QTNF7, RAG1, C4orf46, PIGB, SCN2B, DUSP26, SH2D7, APLN, NGB, HGD, MAGEB17, STAB1, DUSP10, PDE7B, ZC2HC1B, MYRIP, DCST1, SLC22A6, KIF19, LRRIQ4, MEIKIN,
TMEM215, GNRHR, TGM1, GYPB, LDLRAP1, GRHL3, FOLR1, HRH4, AGXT2, LY6G6C, TMEM31, INSM1, GLUL, CLUL1, SPACA9, CFAP206, TMEM40, C4orf50, TMPRSS11D, PRRT4, LHFPL4, SGSM3, ITM2A, RASA1, ZSCAN30,
PPP1R12B, CALCA, ERLEC1, PSMG2, HSD17B12, INTS15, SYNPO2, SAXO5, LTC4S, SNX27, POLR2A, AIRIM, ZNF846, PMEL, GEMIN8, SIPA1L3, ZFAND4, ERLIN1, INPP5D, IVD, JAKMIP2, SNAPIN, H2AC13, SLC33A1, DOCK11,
PIK3CB, HP1BP3, NKX3-1, LOC124902694, ZNF681, PHIP, FKBP6, MBLAC1, EIF2AK1, TTC39B, NUTM1, PAIP1, EFHC1, TMEM267, PRORP, TBC1D1, TAFA1, CNIH4, GLOD4, ALG1, SGMS2, GNL3L, MIGA1, CMTM8, PTBP1,
ZNF615, PIAS4, RECK, MMP24, CHMP2B, INVS, FAM169A, TMEM106C, PHF3, ASRGL1, CDH24, CEP295, EXOSC9, ARHGAP1, CTSL, ATF7IP, CDHR1, SLC17A7, KLF4, UBE2E3, GALNT4, MEST, COQ7, CAMK1D, SNX33,
IQSEC3, ALDH18A1, ZKSCAN5, CDC25B

Gene list: SOX9
SRY (sex determining region Y)-box 9. The protein encoded by this gene recognizes the sequence CCTTGAG along with other members of the HMG-box class DNA-binding proteins. It acts during chondrocyte differentiation and, with steroidogenic factor 1, regulates transcription of the anti-Muellerian hormone (AMH) gene. Deficiencies lead to the skeletal malformation syndrome campomelic dysplasia, frequently with sex reversal. [provided by RefSeq, Jul 2008] (NCBI Entrez Gene Database, 6662)
